Organism: Homo sapiens
Source: Enrichr library LINCS L1000 Chem Pert
Set type: genes differentially expressed after treatment with a drug or compound
Resource: https://clue.io/

Up-regulated or higher (89):
CYBA, SRSF5, HP, ACOX2, WFDC2, GDPD5, OAS1, IGFBP1, CLEC2B, RBKS, KDM5D, MAP4K4, IFI27, SULT1A2, CEACAM1, CBS, CP, ATP9A, MYH10, OXTR, DDX3Y, SEL1L3, FOXO4, PPFIBP2, GSTZ1,
FST, TNFSF10, CTDSP2, SLC2A10, ST6GAL1, CAVIN2, N4BP2L1, HSD17B11, CST4, ZMYND8, SMAD3, C5, OGT, LEPR, KRT7, FGL1, TOMM20, JADE2, SH3BP4, CCN2, FXR1, MARCKS, BCAM, AGTR1, EIF1AY,
TF, PECR, RBP4, SIRT3, BEX4, MTSS1, TIMP3, CPB1, PAH, TNS3, BDH1, PEG3, TST, RHOBTB3, TFPI, PKP4, IFIT1, ALDH6A1, DUSP6, SYNJ2, IFITM1, MACF1, ERBB3, CST1, SLC67A1,
SPON2, FGA, GAB2, SULT1A1, CFB, FAXDC2, LGALS8, SIX1, ANG, DAB2, MNAT1, GPX3, ADRB2, FGG

Down-regulated or lower (80):
CSTA, POLE2, DTL, S100A4, SGCB, RRS1, NEK2, FDFT1, TRIB3, PFN2, DES, GEM, KIF20A, FABP7, FKBP5, PNP, SQLE, HSPB8, CAV1, TMEM158, NEIL3, DDIT4, EZH2, MGP, ADM,
GINS1, RTN1, GRWD1, FEN1, AREG, SMAD1, CALD1, TES, IDI1, PEA15, MCM10, TMEM47, BIRC5, ODC1, WSB2, ADAM19, CCNA2, LUM, IL1R2, COL15A1, LOC100286895, RFC5, POP7, HMGCS1, DBI,
CYP1B1, H2AX, ZWINT, TUBA4A, HLA-DQA1, JPT1, PSPH, IL32, CCND2, RRM2, INPP4B, GINS2, CA2, H1-2, PLN, PLOD2, CDC25A, UBE2C, MSMO1, CADM1, CDC6, TRIP13, IPO13, IGFBP5, DHRS2,
GJA1, TOP2A, ACTG2, NIBAN1, JAG1

Set: LJP006 HEPG2 24H-GSK-2126458-0.12
